Organism: Homo sapiens
Source: Enrichr library LINCS L1000 Chem Pert
Set type: genes differentially expressed after treatment with a drug or compound
Resource: https://clue.io/

Up-regulated or higher (59):
- GOLGA2 (golgin A2)
- NPM3 (nucleophosmin/nucleoplasmin 3)
- CAPN10 (calpain 10)
- ZNF473 (zinc finger protein 473)
- TM6SF1 (transmembrane 6 superfamily member 1)
- AURKA (aurora kinase A)
- PPFIBP2 (PPFIB scaffold protein 2)
- HAX1 (HCLS1 associated protein X-1)
- KERA (keratocan)
- PLEKHH3 (pleckstrin homology, MyTH4 and FERM domain containing H3)
- HACL2 (2-hydroxyacyl-CoA lyase 2)
- ME2 (malic enzyme 2)
- PPIA (peptidylprolyl isomerase A)
- ITGA4 (integrin subunit alpha 4)
- BAZ2A (bromodomain adjacent to zinc finger domain 2A)
- ATP6V0A1 (ATPase H+ transporting V0 subunit a1)
- CAB39 (calcium binding protein 39)
- PRR14 (proline rich 14)
- ACBD3 (acyl-CoA binding domain containing 3)
- CHD7 (chromodomain helicase DNA binding protein 7)
- ALG8 (ALG8 alpha-1,3-glucosyltransferase)
- ZNF586 (zinc finger protein 586)
- MARF1 (meiosis regulator and mRNA stability factor 1)
- KRT31 (keratin 31)
- HFE (homeostatic iron regulator)
- NPAS2 (neuronal PAS domain protein 2)
- CTSS (cathepsin S)
- ITCH (itchy E3 ubiquitin protein ligase)
- CHD8 (chromodomain helicase DNA binding protein 8)
- HBB (hemoglobin subunit beta)
- OR10J1 (olfactory receptor family 10 subfamily J member 1)
- EEF1A2 (eukaryotic translation elongation factor 1 alpha 2)
- FASTKD5 (FASTK mitochondrial RNA regulator 5)
- SIRT3 (sirtuin 3)
- TCP10L3 (t-complex 10 like 3 (pseudogene))
- PHGDH (phosphoglycerate dehydrogenase)
- ADCY1 (adenylate cyclase 1)
- CEP72 (centrosomal protein 72)
- PRCP (prolylcarboxypeptidase)
- CD58 (CD58 molecule)
- GPR135 (G protein-coupled receptor 135)
- EIF1AX (eukaryotic translation initiation factor 1A X-linked)
- NPM1 (nucleophosmin 1)
- HSP90B1 (heat shock protein 90 beta family member 1)
- ECH1 (enoyl-CoA hydratase 1)
- ITGB5 (integrin subunit beta 5)
- SYTL2 (synaptotagmin like 2)
- CNOT8 (CCR4-NOT transcription complex subunit 8)
- PTK2B (protein tyrosine kinase 2 beta)
- C11orf71 (chromosome 11 open reading frame 71)
- KATNB1 (katanin regulatory subunit B1)
- MELK (maternal embryonic leucine zipper kinase)
- TM9SF1 (transmembrane 9 superfamily member 1)
- APBB2 (amyloid beta precursor protein binding family B member 2)
- LMX1B (LIM homeobox transcription factor 1 beta)
- DICER1 (dicer 1, ribonuclease III)
- CCDC59 (coiled-coil domain containing 59)
- BTN2A2 (butyrophilin subfamily 2 member A2)
- CCDC144A (coiled-coil domain containing 144A)

Down-regulated or lower (72):
- DSG2 (desmoglein 2)
- ARFIP2 (ARF interacting protein 2)
- ATOH1 (atonal bHLH transcription factor 1)
- BBS4 (Bardet-Biedl syndrome 4)
- DYNLL1 (dynein light chain LC8-type 1)
- AICDA (activation induced cytidine deaminase)
- DNAH3 (dynein axonemal heavy chain 3)
- CD81 (CD81 molecule)
- MISP (mitotic spindle positioning)
- GATA3 (GATA binding protein 3)
- ATP6V1C1 (ATPase H+ transporting V1 subunit C1)
- SMYD3 (SET and MYND domain containing 3)
- SGF29 (SAGA complex associated factor 29)
- ACTL7A (actin like 7A)
- ZNF821 (zinc finger protein 821)
- CDK10 (cyclin dependent kinase 10)
- SOX11 (SRY-box transcription factor 11)
- ATXN7L1 (ataxin 7 like 1)
- ACAP1 (ArfGAP with coiled-coil, ankyrin repeat and PH domains 1)
- DCAF8 (DDB1 and CUL4 associated factor 8)
- AMIGO2 (adhesion molecule with Ig like domain 2)
- CLN3 (CLN3 lysosomal/endosomal transmembrane protein, battenin)
- B4GALT1 (beta-1,4-galactosyltransferase 1)
- CCL17 (C-C motif chemokine ligand 17)
- ATP13A1 (ATPase 13A1)
- ARHGAP35 (Rho GTPase activating protein 35)
- AHNAK (AHNAK nucleoprotein)
- ABCF3 (ATP binding cassette subfamily F member 3)
- ANO2 (anoctamin 2)
- XPNPEP2 (X-prolyl aminopeptidase 2)
- BEX4 (brain expressed X-linked 4)
- AOX1 (aldehyde oxidase 1)
- ECEL1 (endothelin converting enzyme like 1)
- GPX1 (glutathione peroxidase 1)
- CHRNG (cholinergic receptor nicotinic gamma subunit)
- BNC2 (basonuclin zinc finger protein 2)
- ASMT (acetylserotonin O-methyltransferase)
- ZNF862 (zinc finger protein 862)
- TCEA2 (transcription elongation factor A2)
- ZNF91 (zinc finger protein 91)
- ADRB3 (adrenoceptor beta 3)
- HOXB8 (homeobox B8)
- DSP (desmoplakin)
- ACO2 (aconitase 2)
- RNH1 (ribonuclease/angiogenin inhibitor 1)
- HDC (histidine decarboxylase)
- ATP6V1D (ATPase H+ transporting V1 subunit D)
- APOC4 (apolipoprotein C4)
- HNRNPH2 (heterogeneous nuclear ribonucleoprotein H2)
- GNA11 (G protein subunit alpha 11)
- CCL11 (C-C motif chemokine ligand 11)
- CRY2 (cryptochrome circadian regulator 2)
- COPB2 (coat protein complex I subunit beta 2)
- ANKRD12 (ankyrin repeat domain 12)
- ADM (adrenomedullin)
- REEP4 (receptor accessory protein 4)
- EP300 (EP300 lysine acetyltransferase)
- CPNE6 (copine 6)
- EPRS1 (glutamyl-prolyl-tRNA synthetase 1)
- ABHD2 (abhydrolase domain containing 2, acylglycerol lipase)
- CD3E (CD3 epsilon subunit of T-cell receptor complex)
- CASKIN2 (CASK interacting protein 2)
- ASAP2 (ArfGAP with SH3 domain, ankyrin repeat and PH domain 2)
- ICAM1 (intercellular adhesion molecule 1)
- FAM222B (family with sequence similarity 222 member B)
- DENR (density regulated re-initiation and release factor)
- CLN5 (CLN5 lysosomal BMP synthase)
- AK2 (adenylate kinase 2)
- CASP3 (caspase 3)
- KDSR (3-ketodihydrosphingosine reductase)
- CERS4 (ceramide synthase 4)
- ADAM28 (ADAM metallopeptidase domain 28)

Set: CPC006 DV90 6H-mw-a1-12-10.0
